Set: Dapsone
Species: Homo sapiens
Database: Enrichr library LINCS L1000 Chem Pert Consensus Sigs
Set type: genes differentially expressed after treatment with a drug or compound
Resource: https://maayanlab.cloud/sigcom-lincs/#/Download

Up-regulated or higher (245):
COL15A1, LDOC1, PODXL, LEPR, ADCY1, ADARB1, ANPEP, IARS2, KPNA2, DUSP4, ADD2, LCP1, TGFBI, RBBP8, MET, FGL2, RNH1, CTSZ, CSGALNACT1, LY75, ACTN1, RSL1D1, RDX, PLAAT3, PLIN1,
ZNF589, DNAJA1, CFD, CCL5, AREG, GPRC5B, CLEC4A, PPOX, DPYD, PPID, AOC3, IVNS1ABP, MYRF, TSC2, GPD1L, LGALS3, FKBP5, DNAJC7, G6PD, JAK2, AQP1, SMC1A, CLIC3, STXBP6, KYAT3,
SERPINA1, SLC39A6, PEA15, CXCL9, ARID5B, PICALM, ITGB1BP1, DDAH1, CIAO3, COCH, PMP22, ZBTB18, FZD2, ACSL1, JCHAIN, FCGR2A, HLA-DMB, PLCB4, NOTCH2, CASP3, SUCLG2, HIRA, CAV1, ANXA1, ACSM3,
HSPH1, MKI67, PSMF1, MRPS2, HNRNPH1, LTF, SCGB2A2, SEC14L1, TFR2, CPE, RASGRP3, MSH2, CA2, FKBP1A, GREB1, ACTB, PTTG1, SMC2, PSIP1, EEF1A2, MLPH, RBPJ, NT5E, ASPH, MBNL1,
PPARG, MFAP3L, ALDH5A1, CCDC86, F13A1, DDX3X, PIP5K1B, MYBL1, ARNT2, NCALD, GNA15, ZBTB16, UTRN, CPOX, NEDD9, CST3, DMTN, KRT18, SRSF1, TIMM9, ERMP1, ARG1, REG1A, DMXL2, ALOX5,
PPP1R26, AMIGO2, GABRP, NFIB, AIDA, UTP18, CELSR2, CXCL10, CD36, KAT2B, CYBB, SLC7A5, ATXN10, MNDA, CD200, HEG1, SLCO4A1, AP2B1, CXCL11, ANXA3, MAOA, SCGB1D2, AKAP8L, OAS3, RAN,
SLC27A2, NFE2L3, CACYBP, HBD, RRM1, GTF2I, PLAT, AGR2, LXN, FCGR2C, TSC22D1, NAV2, PCDH9, NUAK1, IDE, LMO4, GRB14, KTN1, APLP2, CD86, HSPA4, ACSL5, PIGB, PLS1, CEACAM1,
FHL1, CDH1, MS4A4A, MPO, PLA2G4A, FKBP4, CD14, SPTBN1, PLEK2, HS2ST1, EIF3M, PDGFC, SRGN, HSPA8, STMN1, NTAN1, ELF5, ORC1, HPGD, LSM5, LMNB1, RBM3, DENND1B, ENPP2, MAP3K5,
AP1S2, MAP7, FGFR2, ARAP2, CCL13, CDC20, MARCKS, FABP4, MYH11, RAD23B, METRN, CCNB1, GALC, PCNA, HHEX, NRP1, SNX10, ARL4A, SERBP1, STUB1, XK, ESD, RGS2, MTHFD1, DLD,
SLC37A4, LAP3, AHSP, OPN3, IDO1, CDKN2A, NNT, CLEC10A, DTX4, CYTIP, PTPN3, YWHAH, TUBG1, EIF2S3, XPO7, TMC5, KRT7, PLN, FMO2, NR3C1

Down-regulated or lower (246):
C1QTNF3 CTSA S100A7 DSG3 OPHN1 DDIT3 FBXO2 RIPOR2 CALML3 GSTA4 FBN2 MT1G MAGEA11 CXCL8 SERPINB3 LDLR SPSB1 AK1 HOXC10 EFNA1 ETNPPL CLEC2B TKTL1 CCL20 MAST4
ACKR3 ATF3 TSPYL5 IDH1 CALB1 GSTP1 RAB13 COQ10B ZSCAN18 PI3 OLFML3 FAM162A CDH6 IGFBP4 KLF2 FBXO11 LAPTM4A PKP1 SERPINB2 GATA6 ATP1A1 SLC7A11 IFRD2 PRODH PENK
PCSK1 BEX4 TCEAL9 COL11A1 MDK ZBTB10 IL1R1 AKR1C2 ZNF83 CDKN1A MAPKAPK2 ACAA1 PXDN NDUFA3 DLK1 CD34 MBOAT7 AKR7A2 NYNRIN UCHL1 TXNDC9 DYNLT1 PERP ABHD6 VSNL1
CNMD ZFP36 CHST1 TMEM208 EPHX1 ACSS3 BRINP3 CTSD TF LY96 AKR7A3 NDUFB8 CARMIL1 MEIS1 SPRR2B GPR137B SERF2 CRIP1 MSRB2 CAVIN3 IKBKE GADD45G BPIFA1 SFTPA2 CCKBR
PPIF ZNF264 GMDS ACVR1 ATP6V1G1 ASS1 PLTP SELENBP1 IER3IP1 ST6GALNAC5 XYLT1 MT1X FXYD3 ALPK3 MT1M CD9 CLEC11A S100A2 PTTG1IP NFATC4 CALCA TNFRSF10B CYP11A1 RBP1 MT1HL1
TSPAN1 RABGGTB LYPD1 NDN SST IMPA2 FMOD SRPX2 ELF3 MLLT11 AMDHD2 SYNDIG1 FKBP11 ATP2B4 CFH STAR EYA2 GULP1 DDX3Y EIF1AY MT2A IFNAR2 GSTT1 ECM1 AHNAK2
SLC2A10 COMP PGAM1 SPP1 ZNF587 SMPDL3A CXCL6 TMEM45A CRABP2 BGN KRT13 VCAM1 CLU IRX5 ALDH3B2 HTRA1 GPX7 NDUFAF3 RABAC1 EAPP PEG3 BCAM IL6R TNC DACH1
MGMT SNAP25 NEFH FOSL2 KRAS HAS1 MT1F HMOX1 CACNA1A CYB5R1 ZNF586 IGFBP2 CHODL MT1H FST KCNE4 GAS1 KLK5 KHDRBS3 ZNF468 DZIP1 NAT1 S100A14 TNFRSF1A PCP4
LYPLA1 PTGES MT1E PRKCQ KDM5D EMX2 FN1 SLC75A1 COL16A1 PTX3 BEX3 DOK5 PAPSS2 MFAP4 CXCL1 COX7A2 COL6A3 HSPA1A WNT5A PTPRD HPD CHI3L2 AQP3 SNAI2 RHOB
SCGB1A1 C1R ZHX2 FRZB CD63 CFB MERTK MFAP2 ARPC5L SELENOP ARMCX2 AKR1C1 LCN2 SCRG1 P4HA1 CHI3L1 OSR2 MKNK1 CYP17A1 UQCRH CHCHD7
